Organism: Homo sapiens
Source: Harmonizome dataset Tahoe Therapeutics Tahoe 100M Perturbation Atlas
Set type: drug perturbation
Association: gene-drug perturbation associations by differential expression of gene following drug perturbation
Measurement: gene expression by RNA-seq

Increased expression (100):
- H1-0 (H1.0 linker histone)
- FAT1 (FAT atypical cadherin 1)
- DSPP (dentin sialophosphoprotein)
- NRXN3 (neurexin 3)
- MYH9 (myosin heavy chain 9)
- DNM3 (dynamin 3)
- PRAG1 (PEAK1 related, kinase-activating pseudokinase 1)
- FLNB (filamin B)
- ARHGAP32 (Rho GTPase activating protein 32)
- APP (amyloid beta precursor protein)
- ARID5B (AT-rich interaction domain 5B)
- ACTN4 (actinin alpha 4)
- CDH11 (cadherin 11)
- KRT8 (keratin 8)
- AREG (amphiregulin)
- FOXP1 (forkhead box P1)
- ARHGEF12 (Rho guanine nucleotide exchange factor 12)
- USP6NL (USP6 N-terminal like)
- ARL15 (ARF like GTPase 15)
- FOXO1 (forkhead box O1)
- ITPRID2 (ITPR interacting domain containing 2)
- STT3B (STT3 oligosaccharyltransferase complex catalytic subunit B)
- AFDN (afadin, adherens junction formation factor)
- WWC1 (WW and C2 domain containing 1)
- HHLA2 (HHLA2 member of B7 family)
- SERPINB1 (serpin family B member 1)
- TCF7L2 (transcription factor 7 like 2)
- SHROOM3 (shroom family member 3)
- LMO7 (LIM domain 7)
- MED13L (mediator complex subunit 13L)
- ASPH (aspartate beta-hydroxylase)
- TMSB4X (thymosin beta 4 X-linked)
- SAMD12 (sterile alpha motif domain containing 12)
- ATP1A4 (ATPase Na+/K+ transporting subunit alpha 4)
- EFNA5 (ephrin A5)
- SPTBN1 (spectrin beta, non-erythrocytic 1)
- GPRC5A (G protein-coupled receptor class C group 5 member A)
- PELI1 (pellino E3 ubiquitin protein ligase 1)
- ANXA1 (annexin A1)
- TPM3 (tropomyosin 3)
- MAGI3 (membrane associated guanylate kinase, WW and PDZ domain containing 3)
- KDM3A (lysine demethylase 3A)
- PCNX2 (pecanex 2)
- EPB41L2 (erythrocyte membrane protein band 4.1 like 2)
- MUC13 (mucin 13, cell surface associated)
- CDH17 (cadherin 17)
- FHIP1A (FHF complex subunit HOOK interacting protein 1A)
- SERINC5 (serine incorporator 5)
- PLEC (plectin)
- PCSK5 (proprotein convertase subtilisin/kexin type 5)
- EMP1 (epithelial membrane protein 1)
- EXOC6B (exocyst complex component 6B)
- GDA (guanine deaminase)
- SOX9 (SRY-box transcription factor 9)
- TANC1 (tetratricopeptide repeat, ankyrin repeat and coiled-coil containing 1)
- MAN1A1 (mannosidase alpha class 1A member 1)
- NDRG1 (N-myc downstream regulated 1)
- TSPAN5 (tetraspanin 5)
- ELF3 (E74 like ETS transcription factor 3)
- TGFBR2 (transforming growth factor beta receptor 2)
- MACF1 (microtubule actin crosslinking factor 1)
- DSG2 (desmoglein 2)
- ST3GAL1 (ST3 beta-galactoside alpha-2,3-sialyltransferase 1)
- AFF1 (ALF transcription elongation factor 1)
- SPRED1 (sprouty related EVH1 domain containing 1)
- DPYSL2 (dihydropyrimidinase like 2)
- VDR (vitamin D receptor)
- RNF24 (ring finger protein 24)
- CEMIP (cell migration inducing hyaluronidase 1)
- EIF4G3 (eukaryotic translation initiation factor 4 gamma 3)
- NR6A1 (nuclear receptor subfamily 6 group A member 1)
- ATXN1 (ataxin 1)
- NR3C2 (nuclear receptor subfamily 3 group C member 2)
- ITGA6 (integrin subunit alpha 6)
- EML6 (EMAP like 6)
- PPP2R2A (protein phosphatase 2 regulatory subunit Balpha)
- TEAD1 (TEA domain transcription factor 1)
- CADPS (calcium dependent secretion activator)
- SPTAN1 (spectrin alpha, non-erythrocytic 1)
- MLLT3 (MLLT3 super elongation complex subunit)
- PTCH1 (patched 1)
- MIDEAS (mitotic deacetylase associated SANT domain protein)
- RPL3 (ribosomal protein L3)
- WWC2 (WW and C2 domain containing 2)
- UBE2H (ubiquitin conjugating enzyme E2 H)
- AGTPBP1 (ATP/GTP binding carboxypeptidase 1)
- OSBPL10 (oxysterol binding protein like 10)
- MINK1 (misshapen like kinase 1)
- TGFBR3 (transforming growth factor beta receptor 3)
- UBR4 (ubiquitin protein ligase E3 component n-recognin 4)
- SYNE3 (spectrin repeat containing nuclear envelope family member 3)
- PDZD8 (PDZ domain containing 8)
- RERE (arginine-glutamic acid dipeptide repeats)
- ATP13A3 (ATPase 13A3)
- EHF (ETS homologous factor)
- ZNRF3 (zinc and ring finger 3)
- HS2ST1 (heparan sulfate 2-O-sulfotransferase 1)
- RNF43 (ring finger protein 43)
- MBOAT2 (membrane bound glycerophospholipid O-acyltransferase 2)
- RREB1 (ras responsive element binding protein 1)

Decreased expression (100):
- PTMA (prothymosin alpha)
- TMSB10 (thymosin beta 10)
- RPS6 (ribosomal protein S6)
- TPT1 (tumor protein, translationally-controlled 1)
- MUC6 (mucin 6, oligomeric mucus/gel-forming (gene/pseudogene))
- GAPDH (glyceraldehyde-3-phosphate dehydrogenase)
- RPL35A (ribosomal protein L35a)
- FTL (ferritin light chain)
- RPS8 (ribosomal protein S8)
- HSP90B1 (heat shock protein 90 beta family member 1)
- HSP90AA1 (heat shock protein 90 alpha family class A member 1)
- RPS19 (ribosomal protein S19)
- RPL37A (ribosomal protein L37a)
- RPS12 (ribosomal protein S12)
- RPL9 (ribosomal protein L9)
- RPL23 (ribosomal protein L23)
- RPLP1 (ribosomal protein lateral stalk subunit P1)
- RPL31 (ribosomal protein L31)
- RPLP2 (ribosomal protein lateral stalk subunit P2)
- ACTG1 (actin gamma 1)
- MUC5AC (mucin 5AC, oligomeric mucus/gel-forming)
- HSPA5 (heat shock protein family A (Hsp70) member 5)
- RPS29 (ribosomal protein S29)
- RPS23 (ribosomal protein S23)
- NPSR1 (neuropeptide S receptor 1)
- TPM4 (tropomyosin 4)
- RPL34 (ribosomal protein L34)
- EIF1 (eukaryotic translation initiation factor 1)
- RPS25 (ribosomal protein S25)
- RPS13 (ribosomal protein S13)
- GMDS (GDP-mannose 4,6-dehydratase)
- P4HB (prolyl 4-hydroxylase subunit beta)
- RPL36 (ribosomal protein L36)
- LDHA (lactate dehydrogenase A)
- RPL19 (ribosomal protein L19)
- RPS3 (ribosomal protein S3)
- RPL11 (ribosomal protein L11)
- RPL26 (ribosomal protein L26)
- GOLGA4 (golgin A4)
- RPL12 (ribosomal protein L12)
- S100P (S100 calcium binding protein P)
- RPS27A (ribosomal protein S27a)
- RPS24 (ribosomal protein S24)
- ERO1A (endoplasmic reticulum oxidoreductase 1 alpha)
- RPS27 (ribosomal protein S27)
- GFPT1 (glutamine--fructose-6-phosphate transaminase 1)
- RPL5 (ribosomal protein L5)
- RPS14 (ribosomal protein S14)
- VCL (vinculin)
- PDIA3 (protein disulfide isomerase family A member 3)
- RPS17 (ribosomal protein S17)
- RPL37 (ribosomal protein L37)
- S100A10 (S100 calcium binding protein A10)
- HSPD1 (heat shock protein family D (Hsp60) member 1)
- RPL28 (ribosomal protein L28)
- MT2A (metallothionein 2A)
- RPS11 (ribosomal protein S11)
- FTH1 (ferritin heavy chain 1)
- CALR (calreticulin)
- POTEF (POTE ankyrin domain family member F)
- S100A6 (S100 calcium binding protein A6)
- AGR2 (anterior gradient 2, protein disulphide isomerase family member)
- RPL13A (ribosomal protein L13a)
- EXT1 (exostosin glycosyltransferase 1)
- RPL7 (ribosomal protein L7)
- RPL7A (ribosomal protein L7a)
- TFF1 (trefoil factor 1)
- ENO1 (enolase 1)
- RPLP0 (ribosomal protein lateral stalk subunit P0)
- RPS10 (ribosomal protein S10)
- GBE1 (1,4-alpha-glucan branching enzyme 1)
- HMGA1 (high mobility group AT-hook 1)
- RPS20 (ribosomal protein S20)
- RPL36A (ribosomal protein L36a)
- RPL8 (ribosomal protein L8)
- ISG15 (ISG15 ubiquitin like modifier)
- RPL38 (ribosomal protein L38)
- UQCRB (ubiquinol-cytochrome c reductase binding protein)
- RPS16 (ribosomal protein S16)
- TUBB4B (tubulin beta 4B class IVb)
- ATF4 (activating transcription factor 4)
- GNAS (GNAS complex locus)
- RPL15 (ribosomal protein L15)
- EIF5B (eukaryotic translation initiation factor 5B)
- NUPR1 (nuclear protein 1, transcriptional regulator)
- AKAP9 (A-kinase anchoring protein 9)
- KRT18 (keratin 18)
- ATP5F1B (ATP synthase F1 subunit beta)
- RPL17-C18orf32 (RPL17-C18orf32 readthrough)
- RPL27 (ribosomal protein L27)
- IER3 (immediate early response 3)
- TFF3 (trefoil factor 3)
- HERPUD1 (homocysteine inducible ER protein with ubiquitin like domain 1)
- RPL27A (ribosomal protein L27a)
- SEC31A (SEC31 homolog A, COPII component)
- GOLGB1 (golgin B1)
- IARS1 (isoleucyl-tRNA synthetase 1)
- RPL30 (ribosomal protein L30)
- RPS15 (ribosomal protein S15)
- VDAC1 (voltage dependent anion channel 1)

Gene set: Panobinostat_LS 180
Panobinostat perturbation in LS 180 cell line (Tahoe Therapeutics)
